Organism: Rattus norvegicus
Source: Enrichr library TG GATES 2020
Set type: genes differentially expressed in rat or human cells and tissues after a compound
Resource: https://toxico.nibiohn.go.jp/english/

Genes (1080):
Cpt2, Cyp1a1, Asf1a, Col12a1, S1pr2, Nploc4, Pclaf, Hmmr, Sparc, Nr1d1, Acin1, Zfand2a, Shkbp1, Ankh, Prr12, Smim24, Smtn, Akr7a3, Ubxn2a, Aqp7, Timm9, S100a11, Fastkd2, 2610008E11Rikl, Elac2,
Rarb, Ccnb1, Cd48, Ak4, Tsku, Cyp2j4, Cited2, Smco4, ALDR5, Ahnak, Ciapin1, Sirt4, Slc4a4, Coro6, Pola2, Pcdh18, Dpysl2, Pa2g4, Slc28a2, Otud6b, Slc34a2, Trib3, Cyp4a3, Aurka, Cxcl10,
Zfp68, Stk24, Pparg, Lgsn, Filip1l, Fbln5, Tut1, Tfrc, Mfsd2a, Gnl3, Rangrf, Hdac2, Clmb, Timm44, Timp1, Adm, Zfp36l1, Fmo5, Fbxo5, Trim59, Lactb2, Thnsl1, Socs2, Cep76, Tfb2m,
Arhgap25, Tax1bp3, Cimap1b, Sash1, Caprin1, Lox, Prmt5, Apoa4, Supv3l1, Gpld1, Acsm2, Nrep, Vkorc1, Acmsd, Krt79, Haus4, Cd5l, LOC100910558, Ccnb2, Etfrf1, Ddhd1, Pdk1, R3hdm2, Rcc2, Fndc4,
Epb41l1, Bnip3l, Abhd2, RT1-Db1, Wdr12, C1qtnf5, Ptprm, Col1a1, Bhlhe40, Ddx31, Fam120c, Shcbp1, Tirap, Psmc4, LOC100362109, Tsr1, Slc17a3, Bnip3, Slco1a6, Hfe, Nqo1, Neu2, Fbn1, Gstp3, Dmgdh,
Psmd4, Per1, Gsr, Gstm4, Slc16a7, Prnp, Pmvk, Ppp2r1b, Tmem123, Atad3a, Acss2, Ccdc86, Ift57, Decr1, Pex11a, Tent5a, Phgdh, Nop56, Nek1, Pitrm1, Cidea, Aldh1l2, Pttg1, Polr1f, Abca8a,
Kat2b, Cks2, Ripply1, Gngt2, Utp20, Atp5if1, Nle1, Adamts1, Trmt1, Hlcs, Irf2bp2, Ghitm, Lrp3, Cklf, Nif3l1, Parp9, Smc2, Adamtsl4, Mx2, Ifitm1, Nars1, Colec12, Ttc33, Lrrc51, Tent4a,
Bysl, Styxl1, Slfn5, Tp53inp1, Nob1, Dusp1, Cotl1, Eef1e1, LOC134484068, Kif20b, Rffl, Rnf126, L2hgdh, Slc48a1, E2f2, Acaca, Ipmk, Gbp7, Ska1, Ppara, Ly86, Erp44, Elmod3, Ppdpf, Psmd7,
Ech1, Rad51b, Xpnpep2, Clcn6, Rapgef4, Col6a1, Kif23, Asap2, Mars1, Bbs2, Snx14, Trmt6, Armcx1, Rassf8, Aif1, Clec2l, Hspa4l, Sorl1, Ssx2ip, Msn, Pdgfrb, Tm2d3, Cdk14, Ptgs1, Adgrv1,
METTL7A1, Zwint, Nfkbib, Fsaf1, Wfdc3, Colq, Flna, Nim1k, Lipc, Usp14, Cd74, Actc1, Tob2, AKR7A5, Pla2g6, Prxl2a, Gpatch4, Elapor1, Kif11, Wfdc21, Acat1, Eaf1, Psat1, Tmem120a, Ston2,
Acaa2, Phtf1, Rrp1b, C1S1, Inhba, Polr1b, Noc2l, Sdad1, Nop58, Mapre3, Psmd14, Spc25, Hspb8, Rhof, Nudt12, Coro1a, Rcan1, Psmd12, Rtp3, Bcl6b, C4bpb, Cfh, Dact2, Gtf2h1, Akap1,
Hao2, Ppard, Capg, Mecr, Smlr1, Me1, Tbrg4, Sdc1, Sbno2, Aqp3, Dock6, Rrp12, Cd37, RT1-S3, Nherf1, Creld1, Gbe1, Tacc3, Plscr1, N4bp2l1, Ackr4, Asns, Pck2, Slc25a32, Sox4,
Msi2, Arhgef7, Prmt7, Pbxip1, Ctsd, Acot12, Grwd1, Mettl15, Tfam, Nudt6, Mdh1, RT1-Da, Tcirg1, Pla2g12a, Slc7a5, Setd4, Cinp, F2r, Anxa1, Pde4b, Apol7a, Mturn, Avpr1a, Nap1l1, Ctps1,
Col14a1, Trit1, Gsta3, Drc3, Prkaca, Stbd1, Mpc1, Slc6a6, Cxxc1, Xdh, Gas6, Serpinh1, Tcf21, Pelo, Slc38a3, Dnaja3, Zfta, Mcrip2, Wdr45, Aldh1a1, Ptprk, Miox, Nolc1, Tubb5, Ptprc,
Pim3, Slc45a3, Gnat3, Hyou1, Igfbp3, Abhd15, Metrnl, Cdk1, Nup58, Adig, Itga1, Ppcdc, Ezh2, Pacsin2, Rbfa, Xrn1, Mapkapk2, Zpr1, Dcaf6, Adrm1, Cyp3a23-3a1, Mrps2, Adh7, Lpar6, Mri1,
Hsph1, Eif2b3, Eif4ebp1, Kank2, Htatip2, Pea15, Cacna2d3, Cnksr3, Mgat4b, Polr3g, Anxa7, Sdr42e1, Rrp7a, Depdc1, Ethe1, Sack1d, Traf6, Iars1, Trub1, Acbd6, Tom1l2, Tubb2a, Chchd6, Slc3a2, Slc13a4,
Pak1ip1, Rcan2, Alas1, Tmem86a, LOC501038, Ube4b, Tkfc, Igfals, Prc1, Gadd45b, Cgn, Wwc3, Por, Mcm5, Acot7, Pgpep1, Nsun4, Col4a1, Abcb6, Tcp1, B4galt1, Cd83, Scnn1a, Sub1, Fgf21,
Acot2, Pdzph1, Ube2c, Ufd1, Kdm8, Them4, Sorbs1, Rpp38, Cyba, Slc1a3, Chn2, Mrps18b, Col5a1, Tnfrsf12a, Slc26a1, Kiaa0040, Naa10, Zfp780b, Trmt10c, Rbp7, Ncaph, Pklr, Hmgcr, Ctr9, Ehhadh,
Psmc5, Igtp, Hacl1, Sbk1, Vim, Acot4, Tnfrsf11b, Col6a2, Ltbp4, Abi3bp, Pycard, Ano7, Creb3l3, Nrg1, Cenpf, Ide, Plin5, Hspb1, Zfp354a, Apoa5, AK3L2-PS, Pnpla3, Adipor2, Psmc3, Ifit2,
Selenbp1, Polr1e, Cryl1, Lsm10, Slfn3, Exph5, Myl9, Mims2, Ccna2, Xcl1, Adora2b, Wdr3, Ahsa1, Ptprs, Rdh5, Slc25a10, Bmf, Cyp4a1, Hprt1, Riok2, Oaf, Thumpd3, Srsf4, Stard5, Kif22,
Xiap, Lcp1, Rasgef1b, Hadha, Adcy10, Ddx21, Emp1, Nbn, Mapkapk3, Prkcb, Col3a1, Tap1, Wasf1, Mgll, Nsfl1c, Lrsam1, Hsd17b2, Pm20d1, Rad17, Gde1, Enc1, Top2a, Srxn1, Dlc1, Slc16a6,
Cdc20, Ptprj, Btg1, Ccng2, Gcsam, Tars3, Rbp1, Tle3, Aco1, Adamts9, Gtf3c3, Mthfs, Slc2a5, Nectin2, Ppcs, Hmgcl, Cdkn3, Sh3bgrl3, Psmd6, Eef1akmt2, Crat, Carhsp1, Slc27a2, Tstd3, Ca14,
Ppp1r14a, Kif20a, Glt1d1, Rnf113a2, Hmcn1, Nectin3, Gldc, Atf4, H1f0, LOC100912602, Evi2b, Fkbp5, Lonp2, Bcat2, IRGM1, Psmb7, Cdc50b, Aurkb, Noct, Eprs1, MCHM2, C1rl, Prss23, Camk2d, Arhgef19,
Cdh17, Elovl5, Gclm, Kifc1, Nol8, Fgl2, Cenpw, Acot1, Itgb2, Aspm, Glrx, Vstm4, Zfp422, Pus1, Cyp2d4, Lgals8, Hsdl2, Rig1, Cav2, Slc25a33, Spon2, LOC102546992, Aco2, Hyal3, Hes6,
Bambi, Tmsb4x, Josd1, Spring1, Slc39a10, Cct6a, Ugt2b34l1, Sik2, Aldh1b1, Adra2b, Arl16, Acadvl, Thbd, Pxmp4, Mt2, Zfp385a, Morc4, Inhbe, Ctf1, C1qa, Slc17a4, Psmc1, Psmb3, Ephx1, Faap20,
Gaa, Spata13, Abcb1a, Cltb, Rb1, Vegfb, Adck5, Tfap4, Sun2, Galk1, Dhrs4, Lysmd2, Wdr89, Hsd11b2, Pnpla7, Rrp1, Pygl, Il1b, Tfe3, Mki67, Fbxo30, Timcc, Tbc1d31, Rab32, Pald1,
Mid1ip1, Cmtm6, Hyls1, Yars1, Ipo4, Cdkn2d, Ltc4s, PRSS43, Npas2, Cmya5, Tmem163, Slc22a8, Cep152, S100a10, Zdhhc2, Cars1, S100a9, Psmd13, Spmip11, Col6a3, Tgfb1i1, Gck, Tmem263, Thrsp, Raph1,
Slc22a5, Exosc5, Nifk, Gucy1b1, Dimt1, Klf15, Cpt1a, Tmcc3, Ipo5, Adgre1, Top1mt, Marveld1, Bmp8a, Wdr43, Kxd1, Rps6kc1, Hck, Ndufaf4, Anxa5, Nusap1, Hadhb, IGF1SL2, Nol3, Erp29, Ptprf,
Lsp1, Sh3glb1, Gcdh, Tagln2, Taf4b, Il3ra, Psma7, Ugt2b34, Popdc2, Grin2c, Ier5, Afg2a, Ghrl, Plekhb1, Myh10, Nuf2, Gbp2, Tcf19, Tgoln2, Maff, Acsl5, Ppan, Nat8, S1pr1, Hdc,
Rbl1, Dio1, Arpp19, Heatr3, Nop2, Acly, Gch1, Ppm1k, Dlgap5, Ifitm3, Twnk, Htra1, Inhbc, Coro2a, Foxa2, Psmb8, St6gal1, Chordc1, Col5a2, Ablim3, Dennd2a, Tpm2, Tbc1d15, Nup153, Fitm2,
Txnrd1, Dhrs1, Slc25a23, Qtrt1, Gstt3, Fasn, Ecpas, Sez6, Xpot, Ptdss2, Id3, Bbox1, Pnpla8, Lgalsl, Prmt3, Arhgap11a, Ect2, Dusp6, Dpt, Psma1, Gabarapl1, Wipf1, Steap4, Btg2, Rac2,
Ltbr, Acot3, Ctsc, Map4k4, Wdr75, Eif4e3, Arhgef28, Abhd4, Scd, Ugdh, Metap1d, Slc38a2, Slc25a42, Pbk, Ptpn21, Ddx18, Ifitm2, Rell1, Tgm1, Creg1, Crip1, Dhdds, Gart, Rars2, Gpr108,
Qpct, Decr2, TIC1, Tsc22d1, Rph3al, Abcc3, LOC102546784, Gar1, Tmem63b, Pcolce, Orc3, Hao1, Cd38, Fxyd6, C8a, Tbc1d8b, Lcmt1, Cpt1b, Khk, Nr0b2, Kti12, Rab30, Adam22, Cmbl, Il18,
Klhl21, Id4, Rbm34, Rgs2, Itgb3bp, Hibch, Hsp90ab1, Mmgt1, Slc10a2, Slc35e3, Nfe2l1, Cyp2t1, Mrpl49, Gtpbp1, Ang, Znrd2, Keap1, Lrp5, Gnl2, Fabp5, Rrm1, Tubb6, Gse1, Nr1i3, C2cd2l,
Slfn2, Gclc, Tomm70, Samd8, Tnfrsf9, Psmd3, Nopchap1, Psme4, Loxl1, Phlda3, Enpp1, Gpr37, Zfp593, Hmox1, Daam1, Timm10b, Usp10, Anxa2, Dab1, Nid2, Trim5, Ddah1, Rrp15, Racgap1, Add3,
Nop14, Pisd, Snx10, Crot, Fcer1g, Nceh1, Nfil3, Sars1, Cldn25, Gulo, Mlycd, Nsdhl, C8h3orf62, Hgh1, Brix1, Eif2a, Tysnd1, Il17ra, Spc24, Ca3, Cadm1, LOC100910973, Rab38, Zfp266, S100a6,
Olr59, Lrrfip1, Slc2a2, Nsf, Lims2, Ccl6, Rarres2, Apex1, RT1-Ba, Gtpbp4, Acyp2, Mecom, Gpd1l, Mat2a, Dnajc21, Pdxkl1, Fstl1, Mdm2, Cacna1f, Extl1, Etfdh, Hectd1, Acad11, Slc1a4, LOC100912991,
Prkab1, Unkl, Impa2, Atp2b2, Acot8, Adss1, Spag5, Tma16, Pdxp, Tspyl4, Axin2, Sgms1, Stac3, Pgam5, Retreg1, Bub1, Trim37, Esrrg, Zdhhc23, Aldh1a7, Sigmar1, Sectm1b, Eci2, Slco1a4, Csrp1,
S100a4, Usp20, Nfkbia, Ackr3, Slc6a12, Tlcd4, Eci1, Eml4, Adpgk, Glyatl2, Aig1, Lhfpl1, Ift122, Trmt61a, Anxa3, Reep6, Ccdc80, Gpt, Crem, Vnn1, Afg3l2, Vwa8, Rex1bd, Slc6a9, Adh4,
Cdc42ep3, Pcp4l1, Pfkp, Prps1, Lyz2, Dst, Lum, Elavl1, Topbp1, Chpf2, Klf9, Tefm, Plxna2, AMD2, Abcc4, Psmb4, Cry1, Inpp1, Cd82, Ugt2b1, Ifrd1, Cyrib, Spsb1, Ces1d, Tp53i11,
Ppat, Nt5dc1, Cdca3, Tsx, Cxcl12, Lgals9, Slc7a11, Panx1, Trak2, Upb1, Knstrn, Atp6v1g1, Marcks, Arrdc3, Glyat, Irs3, Mgst2, Pla2g4a, Reck, Riox1, Hdhd3, Slc25a37, Rpa1, Iars2, Ndufaf1,
Ddx60, Cemip, Cyfip2, Crybg2, Cenpk, Hsd17b4, Nr1d2, Fgr, Rprm, Zbtb34, S100a8, Mtmr7, Cxcl13, Napsa, Psmb9, Ppp1r3b, Fbxo46, Lypla1, Nr3c1, Yeats4, Slc25a48, Itgal, Cd300c2, Helz2, Slc25a20,
Pmm1, Psmd2, Bcl2l11, Pdp2, Myo5b, Chmp4c, Plce1, Tmem14c, Slc7a1, Klf11, Fga, Steap3, Rnf39, Pabpc4, Mybl1, Lrat, Il18bp, Asf1b, Flcn, Ddx28, Ptms, Arl6ip1, Lrpprc, Rnf125, Timm8a1,
Cyp1a2, Fbxo21, Nfe2l2, Cers6, Col1a2

Gene list: 3d TBF
